Gene set: Pasireotide (acetate)_C32
Species: Homo sapiens
Database: Harmonizome dataset Tahoe Therapeutics Tahoe 100M Perturbation Atlas
Description: Pasireotide (acetate) perturbation in C32 cell line (Tahoe Therapeutics)
Set type: drug perturbation
Association: gene-drug perturbation associations by differential expression of gene following drug perturbation
Measurement: gene expression by RNA-seq

Increased expression (100):
- AKAP12 (A-kinase anchoring protein 12)
- FN1 (fibronectin 1)
- IGFBP5 (insulin like growth factor binding protein 5)
- SFTPA2 (surfactant protein A2)
- VGF (VGF nerve growth factor inducible)
- ASPH (aspartate beta-hydroxylase)
- FMN1 (formin 1)
- DST (dystonin)
- CENPF (centromere protein F)
- HIVEP3 (HIVEP zinc finger 3)
- HSP90AB1 (heat shock protein 90 alpha family class B member 1)
- TM4SF1 (transmembrane 4 L six family member 1)
- TIMP3 (TIMP metallopeptidase inhibitor 3)
- SERPINE2 (serpin family E member 2)
- DCBLD2 (discoidin, CUB and LCCL domain containing 2)
- TPR (translocated promoter region, nuclear basket protein)
- AHNAK (AHNAK nucleoprotein)
- RRBP1 (ribosome binding protein 1)
- GOLGB1 (golgin B1)
- MYH9 (myosin heavy chain 9)
- VCL (vinculin)
- NDRG1 (N-myc downstream regulated 1)
- TPT1 (tumor protein, translationally-controlled 1)
- TSC22D1 (TSC22 domain family member 1)
- SPTBN1 (spectrin beta, non-erythrocytic 1)
- FMNL2 (formin like 2)
- PTMA (prothymosin alpha)
- HLA-B (major histocompatibility complex, class I, B)
- RPS8 (ribosomal protein S8)
- NFE2L1 (NFE2 like bZIP transcription factor 1)
- NUCKS1 (nuclear casein kinase and cyclin dependent kinase substrate 1)
- TLE4 (TLE family member 4, transcriptional corepressor)
- PPP1R15A (protein phosphatase 1 regulatory subunit 15A)
- SDC2 (syndecan 2)
- NPM1 (nucleophosmin 1)
- GOLGA4 (golgin A4)
- RPS6 (ribosomal protein S6)
- EEF1A1 (eukaryotic translation elongation factor 1 alpha 1)
- PTCHD4 (patched domain containing 4)
- APLP2 (amyloid beta precursor like protein 2)
- MKI67 (marker of proliferation Ki-67)
- PRRC2C (proline rich coiled-coil 2C)
- AKAP9 (A-kinase anchoring protein 9)
- IFI6 (interferon alpha inducible protein 6)
- BHLHE40 (basic helix-loop-helix family member e40)
- BOD1L1 (biorientation of chromosomes in cell division 1 like 1)
- ZSWIM6 (zinc finger SWIM-type containing 6)
- YBX1 (Y-box binding protein 1)
- RPS12 (ribosomal protein S12)
- VEGFA (vascular endothelial growth factor A)
- GPC6 (glypican 6)
- RPL37A (ribosomal protein L37a)
- B2M (beta-2-microglobulin)
- PPFIA4 (PPFI scaffold protein A4)
- ST3GAL1 (ST3 beta-galactoside alpha-2,3-sialyltransferase 1)
- BNIP3 (BCL2 interacting protein 3)
- PDLIM5 (PDZ and LIM domain 5)
- HNRNPH1 (heterogeneous nuclear ribonucleoprotein H1)
- RPS2 (ribosomal protein S2)
- ABTB2 (ankyrin repeat and BTB domain containing 2)
- MMP14 (matrix metallopeptidase 14)
- NPC1 (NPC intracellular cholesterol transporter 1)
- EIF3A (eukaryotic translation initiation factor 3 subunit A)
- ANO6 (anoctamin 6)
- ZKSCAN1 (zinc finger with KRAB and SCAN domains 1)
- PRELID2 (PRELI domain containing 2)
- MCL1 (MCL1 apoptosis regulator, BCL2 family member)
- PACSIN2 (protein kinase C and casein kinase substrate in neurons 2)
- PHC2 (polyhomeotic homolog 2)
- MDM2 (MDM2 proto-oncogene)
- CEMIP2 (cell migration inducing hyaluronidase 2)
- FRMD4A (FERM domain containing 4A)
- HSP90AA1 (heat shock protein 90 alpha family class A member 1)
- RPL11 (ribosomal protein L11)
- AHCYL2 (adenosylhomocysteinase like 2)
- RBBP6 (RB binding protein 6, ubiquitin ligase)
- WWTR1 (WW domain containing transcription regulator 1)
- HIVEP2 (HIVEP zinc finger 2)
- ATP1A4 (ATPase Na+/K+ transporting subunit alpha 4)
- ITPR1 (inositol 1,4,5-trisphosphate receptor type 1)
- HNRNPA2B1 (heterogeneous nuclear ribonucleoprotein A2/B1)
- CALM2 (calmodulin 2)
- OGA (O-GlcNAcase)
- PHF3 (PHD finger protein 3)
- LGALS3 (galectin 3)
- TMF1 (TATA element modulatory factor 1)
- CD55 (CD55 molecule (Cromer blood group))
- NAP1L1 (nucleosome assembly protein 1 like 1)
- RPL3 (ribosomal protein L3)
- MACF1 (microtubule actin crosslinking factor 1)
- TPM3 (tropomyosin 3)
- ARHGAP5 (Rho GTPase activating protein 5)
- ZC3H11A (zinc finger CCCH-type containing 11A)
- VMP1 (vacuole membrane protein 1)
- IFRD1 (interferon related developmental regulator 1)
- SFPQ (splicing factor proline and glutamine rich)
- ZYX (zyxin)
- SLK (STE20 like kinase)
- CEP350 (centrosomal protein 350)
- CTNND1 (catenin delta 1)

Decreased expression (100):
- IMMP2L (inner mitochondrial membrane peptidase subunit 2)
- MAGI2 (membrane associated guanylate kinase, WW and PDZ domain containing 2)
- GAPDH (glyceraldehyde-3-phosphate dehydrogenase)
- NLGN1 (neuroligin 1)
- ERO1A (endoplasmic reticulum oxidoreductase 1 alpha)
- DCT (dopachrome tautomerase)
- CHSY1 (chondroitin sulfate synthase 1)
- PRKRIP1 (PRKR interacting protein 1)
- NPAS2 (neuronal PAS domain protein 2)
- LOC112694756 (uncharaterized LOC112694756)
- TMTC2 (transmembrane O-mannosyltransferase targeting cadherins 2)
- SCD (stearoyl-CoA desaturase)
- SLC25A36 (solute carrier family 25 member 36)
- RNF24 (ring finger protein 24)
- MDGA2 (MAM domain containing glycosylphosphatidylinositol anchor 2)
- HILPDA (hypoxia inducible lipid droplet associated)
- CD74 (CD74 molecule)
- SOX5 (SRY-box transcription factor 5)
- CDK14 (cyclin dependent kinase 14)
- RFX7 (regulatory factor X7)
- CNOT2 (CCR4-NOT transcription complex subunit 2)
- TANC2 (tetratricopeptide repeat, ankyrin repeat and coiled-coil containing 2)
- EGLN1 (egl-9 family hypoxia inducible factor 1)
- ARID2 (AT-rich interaction domain 2)
- GSK3B (glycogen synthase kinase 3 beta)
- FOSL1 (FOS like 1, AP-1 transcription factor subunit)
- RBPJ (recombination signal binding protein for immunoglobulin kappa J region)
- NBAS (NBAS subunit of NRZ tethering complex)
- POM121C (POM121 transmembrane nucleoporin C)
- ICAM1 (intercellular adhesion molecule 1)
- PDPK1 (3-phosphoinositide dependent protein kinase 1)
- MKLN1 (muskelin 1)
- VDAC1 (voltage dependent anion channel 1)
- PTPRD (protein tyrosine phosphatase receptor type D)
- NHSL1 (NHS like 1)
- TAGLN2 (transgelin 2)
- GNAQ (G protein subunit alpha q)
- TMEM123 (transmembrane protein 123)
- PDIA3 (protein disulfide isomerase family A member 3)
- PITPNC1 (phosphatidylinositol transfer protein cytoplasmic 1)
- FAM117B (family with sequence similarity 117 member B)
- NAMPT (nicotinamide phosphoribosyltransferase)
- EYA1 (EYA transcriptional coactivator and phosphatase 1)
- HMCN1 (hemicentin 1)
- NAALADL2 (N-acetylated alpha-linked acidic dipeptidase like 2)
- SREBF2 (sterol regulatory element binding transcription factor 2)
- WDR45B (WD repeat domain 45B)
- KHDRBS1 (KH RNA binding domain containing, signal transduction associated 1)
- GDF15 (growth differentiation factor 15)
- LUC7L2 (LUC7 like 2, pre-mRNA splicing factor)
- IFITM1 (interferon induced transmembrane protein 1)
- PDK3 (pyruvate dehydrogenase kinase 3)
- PFKFB4 (6-phosphofructo-2-kinase/fructose-2,6-biphosphatase 4)
- NUP58 (nucleoporin 58)
- PHLDA1 (pleckstrin homology like domain family A member 1)
- OXR1 (oxidation resistance 1)
- TNFRSF19 (TNF receptor superfamily member 19)
- FYN (FYN proto-oncogene, Src family tyrosine kinase)
- MIDEAS (mitotic deacetylase associated SANT domain protein)
- IL1RAPL1 (interleukin 1 receptor accessory protein like 1)
- ACSL3 (acyl-CoA synthetase long chain family member 3)
- SSH1 (slingshot protein phosphatase 1)
- ZNF292 (zinc finger protein 292)
- RNF19A (ring finger protein 19A, RBR E3 ubiquitin protein ligase)
- PTPN12 (protein tyrosine phosphatase non-receptor type 12)
- TBL1XR1 (TBL1X/Y related 1)
- ESYT2 (extended synaptotagmin 2)
- MACROD2 (mono-ADP ribosylhydrolase 2)
- RBMS3 (RNA binding motif single stranded interacting protein 3)
- SCFD2 (sec1 family domain containing 2)
- CDC73 (cell division cycle 73)
- RHEB (Ras homolog, mTORC1 binding)
- KDM2A (lysine demethylase 2A)
- MMP16 (matrix metallopeptidase 16)
- PCDH7 (protocadherin 7)
- ZNF654 (zinc finger protein 654)
- BMPR2 (bone morphogenetic protein receptor type 2)
- BPNT2 (3'(2'), 5'-bisphosphate nucleotidase 2)
- PTPRJ (protein tyrosine phosphatase receptor type J)
- PTK2 (protein tyrosine kinase 2)
- FOXJ3 (forkhead box J3)
- MEIS2 (Meis homeobox 2)
- INSIG1 (insulin induced gene 1)
- PLOD3 (procollagen-lysine,2-oxoglutarate 5-dioxygenase 3)
- NRCAM (neuronal cell adhesion molecule)
- PLA2G4A (phospholipase A2 group IVA)
- MLLT3 (MLLT3 super elongation complex subunit)
- FBXO17 (F-box protein 17)
- ZNF704 (zinc finger protein 704)
- FHIT (fragile histidine triad diadenosine triphosphatase)
- FAM162A (family with sequence similarity 162 member A)
- ZNF638 (zinc finger protein 638)
- MRTFA (myocardin related transcription factor A)
- BIRC6 (baculoviral IAP repeat containing 6)
- MRPS6 (mitochondrial ribosomal protein S6)
- DPYD (dihydropyrimidine dehydrogenase)
- LDLRAD3 (low density lipoprotein receptor class A domain containing 3)
- MARK3 (microtubule affinity regulating kinase 3)
- TBK1 (TANK binding kinase 1)
- AGMO (alkylglycerol monooxygenase)
